# CPC002 VCAP 24H-megestrol acetate-10.0

Organism: Homo sapiens
Source: Enrichr library LINCS L1000 Chem Pert
Set type: genes differentially expressed after treatment with a drug or compound
Resource: https://clue.io/

Up-regulated or higher (42):
HESX1, BLNK, DUSP14, NR0B1, IL16, APOBEC3B, LIMCH1, ELAVL2, DPT, APOBEC3A, GOSR1, CENPS, ASPN, BLOC1S1, ULK2, MAU2, DPY19L4, APBB2, ITGA5, INF2, ING1, ALG12, ALG8, ATIC, DNAJC4,
ADRA1A, CLTB, CLSPN, EPS15, ADO, ARL4A, ENC1, ME2, TM4SF1, BAG4, ALOX5AP, CBLL1, EPN2, STXBP1, ITGA6, LARP1, AKAP13

Down-regulated or lower (95):
- ACOT13 (acyl-CoA thioesterase 13)
- ACTB (actin beta)
- ACTL8 (actin like 8)
- ADAMTS7 (ADAM metallopeptidase with thrombospondin type 1 motif 7)
- ALX3 (ALX homeobox 3)
- APAF1 (apoptotic peptidase activating factor 1)
- APPBP2 (amyloid beta precursor protein binding protein 2)
- ARHGDIB (Rho GDP dissociation inhibitor beta)
- ARHGEF40 (Rho guanine nucleotide exchange factor 40)
- ARL3 (ARF like GTPase 3)
- ARSD (arylsulfatase D)
- ASB1 (ankyrin repeat and SOCS box containing 1)
- ATP5MJ (ATP synthase membrane subunit j)
- BCKDHB (branched chain keto acid dehydrogenase E1 subunit beta)
- BTD (biotinidase)
- BTN3A1 (butyrophilin subfamily 3 member A1)
- CALU (calumenin)
- CASP10 (caspase 10)
- CD47 (CD47 molecule)
- CD84 (CD84 molecule)
- CDH18 (cadherin 18)
- CDKL5 (cyclin dependent kinase like 5)
- CES3 (carboxylesterase 3)
- CIAO3 (cytosolic iron-sulfur assembly component 3)
- COA1 (cytochrome c oxidase assembly factor 1)
- COL4A6 (collagen type IV alpha 6 chain)
- COL5A1 (collagen type V alpha 1 chain)
- CYLD (CYLD lysine 63 deubiquitinase)
- DAXX (death domain associated protein)
- DEGS1 (delta 4-desaturase, sphingolipid 1)
- DLX4 (distal-less homeobox 4)
- DSP (desmoplakin)
- DUSP3 (dual specificity phosphatase 3)
- EDA2R (ectodysplasin A2 receptor)
- EGFR (epidermal growth factor receptor)
- ELK4 (ETS transcription factor ELK4)
- ELMO1 (engulfment and cell motility 1)
- FAM215A (family with sequence similarity 215 member A)
- FGF18 (fibroblast growth factor 18)
- FRAT1 (FRAT regulator of Wnt signaling pathway 1)
- FRAT2 (FRAT regulator of Wnt signaling pathway 2)
- FXYD3 (FXYD domain containing ion transport regulator 3)
- GABRG2 (gamma-aminobutyric acid type A receptor subunit gamma2)
- GFI1B (growth factor independent 1B transcriptional repressor)
- GK (glycerol kinase)
- GOLGB1 (golgin B1)
- GPATCH3 (G-patch domain containing 3)
- GRK3 (G protein-coupled receptor kinase 3)
- GTF2A1 (general transcription factor IIA subunit 1)
- H2AC8 (H2A clustered histone 8)
- H2AZ2 (H2A.Z variant histone 2)
- ILK (integrin linked kinase)
- ITGB5 (integrin subunit beta 5)
- LAGE3 (L antigen family member 3)
- LSR (lipolysis stimulated lipoprotein receptor)
- MYL9 (myosin light chain 9)
- NENF (neudesin neurotrophic factor)
- NPEPL1 (aminopeptidase like 1)
- NQO2 (N-ribosyldihydronicotinamide:quinone dehydrogenase 2)
- NR4A2 (nuclear receptor subfamily 4 group A member 2)
- NUS1P3 (NUS1 pseudogene 3)
- OXCT1 (3-oxoacid CoA-transferase 1)
- PAFAH1B3 (platelet activating factor acetylhydrolase 1b catalytic subunit 3)
- PKLR (pyruvate kinase L/R)
- PLSCR2 (phospholipid scramblase 2)
- PLXNA1 (plexin A1)
- PODXL (podocalyxin like)
- PPFIBP2 (PPFIB scaffold protein 2)
- PPIA (peptidylprolyl isomerase A)
- PRX (periaxin)
- PSME2 (proteasome activator subunit 2)
- PTMA (prothymosin alpha)
- PTPRC (protein tyrosine phosphatase receptor type C)
- RECK (reversion inducing cysteine rich protein with kazal motifs)
- REEP4 (receptor accessory protein 4)
- REEP5 (receptor accessory protein 5)
- RPA1 (replication protein A1)
- RPL18 (ribosomal protein L18)
- RREB1 (ras responsive element binding protein 1)
- RRP12 (ribosomal RNA processing 12 homolog)
- SATB1 (SATB homeobox 1)
- SIKE1 (suppressor of IKBKE 1)
- SLC22A1 (solute carrier family 22 member 1)
- SLC25A13 (solute carrier family 25 member 13)
- SLC29A1 (solute carrier family 29 member 1 (Augustine blood group))
- SLC38A7 (solute carrier family 38 member 7)
- SLC3A2 (solute carrier family 3 member 2)
- SMNDC1 (survival motor neuron domain containing 1)
- SNAPC3 (small nuclear RNA activating complex polypeptide 3)
- SSTR3 (somatostatin receptor 3)
- STAT5B (signal transducer and activator of transcription 5B)
- TFDP1 (transcription factor Dp-1)
- WASF3 (WASP family member 3)
- ZSCAN18 (zinc finger and SCAN domain containing 18)
- ZSCAN2 (zinc finger and SCAN domain containing 2)
